Organism: Homo sapiens
Source: Harmonizome dataset LINCS L1000 CMAP Signatures of Differentially Expressed Genes for Small Molecules
Set type: small molecule perturbation
Association: gene-small molecule associations by differential expression of gene following small molecule perturbation
Measurement: gene expression by L1000 assay

Increased expression (24):
ALOX5 BEX3 CDC25B CTSL CYP1B1 DDX3Y HLA-B IFI44L IFI6 KDM5D KLF2 LRP4 MCUR1 MMP1 MMP7 NPY1R OAS1 OAS3 PNP RPS4Y1 TGM2 TIPARP TMEM176B TNFRSF10B

Decreased expression (26):
- ANXA3 (annexin A3)
- EFEMP1 (EGF-like fibulin extracellular matrix protein 1)
- AUTS2 (activator of transcription and developmental regulator AUTS2)
- ASNS (asparagine synthetase (glutamine-hydrolyzing))
- SCGB1D2 (secretoglobin family 1D member 2)
- MAGEA3 (MAGE family member A3)
- CADM1 (cell adhesion molecule 1)
- ELANE (elastase, neutrophil expressed)
- NBEA (neurobeachin)
- KRT23 (keratin 23)
- PDE10A (phosphodiesterase 10A)
- 1060P11.3
- H1-2 (H1.2 linker histone, cluster member)
- PON3 (paraoxonase 3)
- MAGEA6 (MAGE family member A6)
- NEDD4L (NEDD4 like E3 ubiquitin protein ligase)
- ACSL4 (acyl-CoA synthetase long chain family member 4)
- ENC1 (ectodermal-neural cortex 1)
- SERPINB3 (serpin family B member 3)
- SERPINB4 (serpin family B member 4)
- PRG2 (proteoglycan 2, pro eosinophil major basic protein)
- VTCN1 (V-set domain containing T cell activation inhibitor 1)
- CD24 (CD24 molecule)
- MAGEA12 (MAGE family member A12)
- H2BC8 (H2B clustered histone 8)
- CLC (Charcot-Leyden crystal galectin)

Set: BRD-K67808578_1391-0741_SKB_24.0_h_10.0_um
